CPC006 A375 24H-BRD-K12184916-0.63
Homo sapiens, Enrichr library LINCS L1000 Chem Pert

Set type: genes differentially expressed after treatment with a drug or compound
Resource: https://clue.io/

Up-regulated or higher (96):
RTL8C, CCNH, DDX18, ID2, CBLL1, SLC39A8, DUSP22, TALDO1, H2BC8, DCAF6, PRPF18, BTF3P11, CRAT, MPC2, CASP6, ARHGEF17, CCL25, EDA, PRG4, MYC, COL4A6, TCP11L1, FAM149B1, EPS8L1, FOXN3,
EHMT1, SASH3, ANXA2P1, ATMIN, ASAP2, ORC1, BTN3A2, PYCR3, KCND2, ANGEL2, CEP41, MAT2A, FAM13B, MLLT11, TRAP1, EPOR, HAUS6, ADM, CA14, ZSCAN12, CA2, NR0B1, DTX2, NR0B2, IFT122,
JPT2, MTCL1, FCAR, CD52, CCDC59, BICRAL, SMC1A, GPR161, SSTR4, ELF2, IGF2BP2, OGFRL1, HNRNPDL, CPNE3, PRMT1, CRTC1, H3C3, AFF1, MAP2K5, FBXL5, ABCC5, EXD3, DEFB126, APAF1, ADAM11,
CAV2, BCL2L10, AAMDC, TJP1, CNTN2, ANXA2P2, EIF1AX, AMHR2, DBH, ATP5PO, CCL5, ALG12, SRGAP3, ACBD3, GREM2, FCER1G, KIAA0753, DAPK1, TANC2, DSTNP2, AHSG

Down-regulated or lower (188):
AAK1, ABCD1, ACTB, ACTR5, ADAMTS2, ADCY1, ADGRE3, ADH5, ADRB3, ADSS2, AGGF1, AJAP1, ALAD, ALDOB, ALOX12, ALOX12B, AMH, ANKLE2, ANKRA2, ANKRD12, ANKRD27, ANKRD36BP2, ANXA3, AOAH, AP3S2,
APAF1, APC2, APPBP2, ARFIP1, ARG2, ARHGAP26, ARHGAP28, ARIH2, ARL1, ARMC8, ARSL, ASB1, ASNS, ATF7IP, ATP5MG, ATP5MJ, ATP6V1D, ATP8B4, AURKA, B3GAT3, B4GALT7, BATF, BCAR3, BCL6, BFAR,
BTD, CA12, CACFD1, CACNA1I, CACNA1S, CACNA2D1, CADM3, CADM4, CASK, CASKIN2, CCL18, CD320, CD47, CD81, CD84, CD86, CDC14A, CDH18, CDK1, CDKL5, CES3, CETP, CFLAR, CLCN7, CLSTN1,
CNIH1, CNOT4, CNTN1, COL4A6, COL5A1, COX7C, CPA2, CREBBP, CROCC, CYP2C9, DBN1, DEGS1, DFFB, DKC1, DLX4, DNAI2, DNAJC1, DOK4, DSCC1, DUSP3, DUSP4, E2F4, EED, ELMO1, ELP5,
EP300, EPS8L2, ERG28, EXOC2, EXT2, FAM215A, FAR2, FKBP1A, FLJ11292, FOLH1, FRAT2, FRS3, FXYD3, GABBR1, GABRA5, GAPDH, GARNL3, GATA3, GFI1B, GGTLC2, GHR, GK, GML, GMNN, GNAQ,
GNPDA1, GPATCH3, GPLD1, GPR25, GPX7, GRAMD1C, GRID2, GRK6, GRN, GTF2A1, GTPBP4, GUCY1A2, H2AC8, HFE, HLA-B, HLA-DRB6, HNRNPC, HROB, HSPH1, IFNA2, IGLV2-23, INSIG1, ITGA2, JMJD7, KERA,
KIFBP, LAGE3, LAMA3, LINC00574, MAB21L4, MAP4K5, MAPK13, MELK, MRM2, NENF, NOP14-AS1, NTRK2, OLFML2B, OXCT1, PIP4K2B, PNOC, PSME2, PTK2, PTPRC, RADX, RASA1, REX1BD, RNMT, RPN1, RRP8,
SACK1E, SHC1, SMC4, SNCA, STAT5B, TEDC2, TFDP1, TIMM17B, TOR1A, UBE2C, VCAN, WASF3, XPNPEP2
